Organism: Homo sapiens
Source: Harmonizome dataset Carcinogenome Chemical Perturbation Carcinogenicity Signatures
Set type: small molecule perturbation
Association: gene-small molecule perturbation associations by differential expression of gene following small molecule perturbation
Measurement: gene expression by L1000 assay

Increased expression (1000):
TRHR CHST4 GSDMB CCDC177 SLC18A3 SPIN2A KRT32 KCNA1 RASA2 RBPJL NOTCH4 LGALS13 THRB DCC CDIP1 CA5B AMT MXRA5 CFAP69 CHRNA6 FSHR GDAP1 TEX15 RGCC COMP
MS4A2 SORCS3 ATRNL1 OR1E1 HESX1 APBB3 WDR7 SARM1 CBX7 SLC6A12 SPATA7 NPBWR2 SLC6A16 GOLGA6B ZNF623 SALL2 CYSLTR2 GPR12 RPGRIP1L PREX2 OR10J1 RFX3 TSNAXIP1 FOXH1 PCDHGB5
CABP5 GPATCH2L DFFA CHN1 FEZF2 OR3A1 COL11A1 ACVR2B MTOR OMD GPR50 RAPGEF4 ANKRD37 TULP2 MC5R POU3F3 TIMP2 SLITRK2 PPEF1 ARMCX4 FUT1 GHR CHRM2 APOL5 APOL3
TESK1 PDE5A OR2H1 GRIK4 CASK ADAM21 USH2A SLC19A3 NTNG2 ANGPTL2 MMP13 GPRC5D GPR173 OR1G1 CRELD2 LOXL1 MAGEC3 GRM5 CEP41 TMEM223 EFR3B VENTX DNAH2 ARID5B KANSL3
ZNF34 SLC2A10 CAB39L ADCYAP1 SCN8A MYL9 AIPL1 LUZP4 FBXL12 MYO16 BMP4 TAS2R16 ZNF154 ZNF343 ZNF345 TMEM143 ZBTB39 LATS1 ACVRL1 CLEC5A KCNE2 SLC28A2 SLC28A3 RAB21 TDRKH
CAMK1D BUB1B B3GALT1 SUSD4 OR12D3 ARSA PMFBP1 KIAA0408 GPR21 TNFSF18 PHKG2 GABRA4 SIGLEC9 SLC22A13 OR2J3 TEF CCL2 PID1 PDZD7 TERT SOX18 PCDHB1 GAA NDST3 OR1A2
GFRA4 RCBTB2 PRELP MOCS1 SPAM1 SCN2A FBXL7 COLEC10 TP73 CDH9 MYO3A SLC6A9 NR1H2 FGF23 PDE6H INHBC KLHL35 P2RY4 E2F2 CAPN11 PCDHA2 TRHDE ITFG1 HCN4 ZIC3
FAABTP PRSS16 CDK3 PRKCE ZNF250 EGF GJD3 C2CD2 TACR3 TSPO2 C5 AP3B2 NGRN STON1 ZNF682 PTK2B CNTN5 IMPG1 NHLH1 CEACAM4 TMLHE BMP15 RIC3 CNNM1 A4GNT
AANAT CLDN14 PROP1 OR10H3 C3AR1 PCDHGA9 JCAD PACC1 STIMATE H2BC21 PLPPR4 KATNIP DNAI4 H2BC3 H2BC17 NPY4R2 LOC122526780 IFT70A CHD9NB LINC02854 IFT38 PCDHGA11 ACR POU6F2 ADAMTS20
IFNW1 ADCYAP1R1 INSL5 ENTREP2 NEUROD4 THPO ADAMTS12 PLA2R1 ST6GAL1 GPR15 OR11A1 KIF24 ZNF549 GUCY2F GPR32 SULF1 TAS2R7 GUCY1A2 KRT83 EMX1 MSR1 KMT2D SCN3A SLC7A4 CIAO3
NPVF SNTG2 CAPN9 ELMO1 BMP10 AQP7 GPR176 NPHP1 OR1D2 FBXW10B PACS1 TBPL1 SYN3 GALNS KCNMB4 PLXNB3 HHLA1 PRAMEF13 WNT3 PRDM14 ARL4C MOB3B GJA9 GPR63 NMBR
CALCRL RAB31 ZNF221 PLA2G7 MTNR1A CNNM2 ASPN CHRM5 CYLC2 SCAI HOXB8 TRAPPC6A IL1R1 ANO2 RPS6KA6 GRIN2A PEX5L ADAM29 OMP TM6SF1 GFM1 FSD1 BEST2 FGF16 GPER1
ZNF507 H2AP CRB1 ZNF586 CIBAR1 CALCR GNRH1 TRIM13 GCGR LPAR6 DIPK2B MGAM2 TAS2R4 GJA5 AIFM2 MCHR1 ACKR3 GABRG3 ICAM5 MLNR ST7L CDKL1 AJAP1 BRSK2 PRDM9
PIGU ADAM2 BTNL2 THNSL1 MMP27 SOX1 TLR7 KALRN UBQLN2 MC3R ARMCX5-GPRASP2 PAX4 SLC2A11 PDE12 ACTL8 STXBP5L PF4V1 SNX13 BCO1 ZC4H2 G6PC2 DNMT3A SPRED2 ZNF235 GRIN2B
CP PITPNM3 PPM1E SEMA3E SIGLEC6 GLI2 WRNIP1 ASXL3 CSF1 DNAJC28 POLI SLC24A4 SSTR4 SLC22A14 KRTAP2-3 SOX21 FAM135A PIK3CA MYLK HS6ST1 OR2C1 IGFBP5 PEDS1 DRD5 EPHA3
KIF5A EDN1 PSORS1C1 PTPRK GNGT1 DGKI H2BC15 CDKL3 IFT54 CHST5 ART4 DRC11 SOX3 IDO1 RBM12B PTPRB CLCN6 PRAMEF10 ABCD1 PCDHB8 AQP8 ADAM18 SIX6 KRTAP5-3 ZNF471
PCDHA9 PRMT8 FCHO1 CFAP43 BTBD8 HOXB1 CADM1 TBC1D30 B3GALT4 FLT1 GHSR TEX13A ZNG1A TEX12 AMHR2 IFNA5 OR2S2 FOS PPOX SERPINA6 TRIM49D2 SHCBP1L SLC8A1 ANKRD44 B3GALT5
PTTG2 GRM6 DOK3 AMOT CCND1 RTP4 APOBR CEP70 FRK SLC4A5 PIK3R5 SLC2A4 SCN9A SPON1 NTN1 RIBC2 PBOV1 NRXN3 SPATA6L ZNF778 DOT1L ZNF500 TRIM45 GPR85 RAB40A
KCNB1 VAV3 DNAH6 ZBTB3 KCNC1 MSI1 PRAMEF12 EPAS1 DMTF1 USP29 PCDHA6 EMILIN2 TRPV5 RBM41 OR3A3 SLC8A2 NTRK1 LINC02210-CRHR1 PRKG1 CBL ZNF407 IL5RA KANSL1L ADGB KLHL1
PECR PKDREJ FZD1 TRIB1 HLA-DRA DGKB KIF26B DBF4B TAS2R13 AARS1 PLA2G2F TRIM49B ATXN3L ARL15 IFNA7 GNAT2 CCDC71 PLA2G4A HSF1 SOX2 PAX1 XCR1 SCN10A GPR19 VWA7
SLC38A12 UBE2L6 POU2F1 SPATA17 FZD8 GRK4 GRK3 LIN28A H3C7 TSBP1 AVPR1A IL22 BTG4 DRP2 ZIM2 GABRQ SLC1A7 IFNAR1 LEFTY1 TTC21B NRDE2 ERN1 ALOX5 PGLYRP4 S1PR2
NHLH2 DYNC2H1 PDHA2 CSPP1 ZNF157 IFT56 SOCS2 GPR75 CNKSR2 SEPTIN4 AICDA JHY ADRA1B KCNC4 CFAP68 ADCY10 FLRT1 PRH1-TAS2R14 SP4 CERK BRDT P2RX7 PTPRU TRIM46 FRZB
TAF4B EPHA7 AGTR2 COQ8B VAV1 TLR5 NEUROD2 KLRG1 KCNB2 GRIP2 ZBTB44 ZNF701 IFNA1 NEUROG2 OVGP1 SYCP1 ASGR2 TAS2R1 ZNF334 NEU3 CHRNB4 MMRN2 GRM7 OR2J2 VN1R1
KITLG TPO CCNK ACTL6B SERPINI2 PCDH11X SIRT4 TREM2 MTNAP1 TXNL4B SLC5A4 TLL1 OVOL3 SNAP25 ZNF711 CCNH ANGPTL8 TEX28 KLF8 STMN3 KCNAB1 ADAM11 ABCC9 GPLD1 HTR1B
SLC15A3 ASGR1 ZFPM2 IFNA21 RARG TEDC2 RFNG TMEM259 FCGR2B GRIA4 CPE GPR68 SH2D3C EFNA2 WASHC5 OR1A1 FOXL1 SLC22A2 BET1L EVI2A CAMKV C5AR2 POM121L2 PPP4R4 FRMPD4
OR10H2 AVPR1B NEUROG3 KIAA0319 PTGDR2 ZKSCAN3 EPHB1 FOXD3 PODNL1 ATOH1 NOPCHAP1 PTPN7 CCDC33 ADTRP DCAF4 SLC6A5 RALA OPN1SW NPAP1 ZMIZ1 RYR3 ZNF257 IL25 ZNF287 FFAR3
MYCT1 LRIG2 DNAI7 OR7A10 MAN1A1 GDF3 EPB41L4A GK2 CYB5R5 HTR3B AP4E1 GLT8D2 UVRAG IFT22 FAM90A1 CFAP46 TAS2R8 RCVRN RECK LRIT1 IL9 IFNA8 FGF5 TEK NIPSNAP3B
SMIM40 KCNQ3 TOM1L2 SCRT1 ANP32D CASP10 ZNF391 OR2F1 CRYBA4 TLR8 RFX4 PRRG3 CHRNB3 RAD21L1 ADAM20 TAAR5 CNNM4 ZNF214 FSCN2 TRAM2 KRT36 OR3A2 PPIL6 VTCN1 OR2F2
PURG GRPR FRAS1 NSUN7 SAMD4B MSH4 UBQLN3 KCNJ5 OR7E24 SLC5A2 LRRN2 MC2R ZNF208 SLC9A3 PARM1 PYHIN1 EML3 MRPS18C PFKFB1 NR5A1 ST8SIA2 ARHGAP28 KLK15 UCP1 MGAT4C
ZNF749 DKK3 SPATA1 ZNF674 TBCEL MTFR1 LRRC8B GNG13 HRH4 FETUB ZC3H3 SLCO3A1 SPICE1 WNT7B SCAMP5 RHEX NOX3 RIPPLY3 GPR137 TNP2 CCDC121 IMPG2 MMP2 KIAA1549L DRD1
TAS2R3 KCNJ1 CETN1 ADAM22 MPPED1 IFT140 TLR1 ADH1A FGF22 FMNL3 ABI3BP AMELX USP27X CLEC7A MIMS2 MEF2C ZCWPW1 HOXA2 CARD14 RPE65 AGBL3 FUT9 SLIT3 EHMT1 ACTL7A
ZPBP SRY CYP26A1 SSBP3 MMP24 IL1RAPL2 GML SH3GL3 FPR3 SLAMF8 MTMR7 RNF44 TLX2 RRH RASAL1 PLXNB1 IFNA10 H2BC14 GLRA3 DRD2 GCM2 CENPQ TAF6L PCDHGA10 LOC102723996
UTS2 SLC34A1 MAMLD1 CEP162 KRTAP1-3 RAPGEF1 PRND MOGAT3 ADAP2 TMEM8B ATP8B3 COL8A2 HTR1E CLXN PRKN RHCE TSSK2 PNLIPRP1 NINL MASP1 APOL1 CACNA1C MMAB FAM76A OR5I1
ZFP2 ZNF780B TAS2R9 PCDHGC3 CELSR1 COBLL1 RHBDL1 ASCL3 CIITA CCP110 LRRTM4 THAP9 GIPR ZNF362 KCNK5 MAPK11 ONECUT1 ADAT1 HRK OPN1MW3 SLC66A3 PPFIA2 PFKFB3 PTPRN RFPL1
CAMK1G MBTD1 TRIM10 MAGI2 FOXB1 SLC29A3 MMP25 PLA2G2E CELSR2 SEMA4A PRDM12 BRME1 OSBP TBL1Y H1-2 COL6A1 CUZD1 SIK2 HYDIN KIR3DL1 CXXC4 CBFA2T2 PAPOLB NR5A2 CYBB
PDE6B SPINT4 TRPC6 PRAMEF26 KCND1 SLC27A6 MTERF4 ZNRF4 RIT2 PHAF1 CEP97 RALYL GAD2 AGO1 PYY MS4A5 SWAP70 POU2F3 RFPL3 REM1 TOP3B KCNV2 BPY2B LAIR1 CRYGB
IRGC CDH8 ADAMTS6 ZNF550 LBX1 SSTR2 LOC128966601 ZNF514 RGS11 HSFX2 AOC2 PRKCI KCNH6 GTPBP10 ZNF225 COL19A1 OR2B2 PDE6C SHH TAF1C RAB30 EML1 MORC1 TBX5 SEMA7A
PPIAL4H IKZF2 PPARA PIK3C2B ZNF415 TCP11 OXT BEND5 TSHR ANKS1B CASS4 HCRTR1 CNOT3 MARCHF1 THBS3 TAAR2 HSF4 OR2W1 SYN1 CCR9 ZBTB33 FOXI1 ADA2 CD86 EDC3
NCS1 IFNA16 ESM1 TTC22 CCN3 CD28 EXOC6B ZNF80 PVRIG CD101 ACKR5 CCDC30 CCR3 HID1 LYZL6 DRC3 PPP2R2B DIP2C GCNT4 PLAAT2 IFNA2 KRTAP9-9 RASA4B SAPCD1 DMD
OR7C2 SMNDC1 PTPN21 MS4A12 TSSK1B ARHGEF15 PPP5C CD40 IFT74 C1QL1 ZFR2 CNGA1 CTRL TAS2R10 ABCA1 TRPC5 DFFB SLC5A7 FRMD4A CD1B CCDC87 FOXE3 CD200R1 TEX13B HAO1

Decreased expression (1000):
CRTAP SLC35F2 DCK CHIC2 CTSL TEX10 EDF1 UBE3C S100A11 PSMD8 YTHDF2 CLPX KRT14 TBCB UFM1 ATP6V0B UQCR10 CD81 SDHB GRWD1 ANXA2 ANXA7 PFN1 MICU2 EZH2
IBTK CTPS1 TIMM9 RPL36 NDUFA3 NDUFA1 CCT4 FABP5 BCL7B MSN CCNB2 AKT1 CAPNS1 BACE2 RPS15A ADGRE5 SLC5A6 DNM1L TMEM147 COX6B1 POLR2I MSMO1 YARS2 FASTKD5 STUB1
BLCAP UBE2E1 RPS27A ZNF146 TIMM13 WSB2 ACTG1 DHRS7 EIF6 POMP MRPS16 ABCF3 CDC20 B2M HDAC2 RPL36AL NIT2 SLIRP AFG3L2 PYGL LRP10 NPR2 NDUFS5 NEDD8 SRPRB
CDK7 NHP2 FSTL3 UQCRFS1 HSD17B10 GALE RNASE7 PDCD5 PUF60 MAPK13 CDC25B FTL RPS19 CD151 DYNLRB1 RPL18 PPA2 COPZ1 PLIN3 PAFAH1B3 TMED3 MRPS2 AKR7A2 SEC61A1 SUMF2
SACM1L NLRP2B VPS26A RPS27 RSAD1 WDR83OS RPL35 RNPS1 PMPCA TRIM28 TACC3 RPL21 GADD45B SHOC2 LOC112694756 TSPAN14 DYNLL1 RAB5IF ATP5ME MAP3K4 TM9SF2 TRPC4AP MRPL23 UQCC1 GPN1
PEBP1 NAA15 PPIE POLR2B NDUFC1 OLA1 RETREG3 HDAC1 UBB XPNPEP1 SSNA1 TERF2IP PCNA USF2 RPS27L RPS13 RPL13A DRAP1 TXLNA FKBP3 HSPA8 PPP1CA COPB1 DCTD VAT1
ARL6IP5 RTRAF RPS8 CDC42SE1 MRPL19 NPC2 LTBR RPLP0 RPAP3 RPN1 OAZ1 POTEF PCDHB16 DNTTIP2 PPP2R3C CAP1 PSMB1 WDR43 GTF2H5 SAE1 COX5A GRSF1 ATP5F1E ATP5IF1 SUV39H1
MTHFD2 SERPINB6 TFB1M DLGAP5 ENOPH1 JPT1 TMSB4X AP2S1 BST2 PRDX1 RPL34 MGST2 RPS29 FHL2 ARL6IP4 RPL6 DENR CLTC RPL27 SH3D19 RPL9 ATP5MJ UQCR11 GTPBP8 PCBD1
PSMB8 FIS1 OAT CAPZA1 SACS GSTP1 ZNF302 RPS3A RPL11 CHPT1 CCT3 CAPN7 PRKCZ RPLP1 AAR2 ABCE1 TRAPPC3 NDUFA13 HOXA5 RPL12 RPL32 RAN BLVRA PMF1-BGLAP TXNRD1
TFB2M ALDH9A1 PDLIM2 QDPR SNRPF RPL30 IFITM2 PSME1 RPS15 DDX5 INPP1 PRMT1 UBA3 CBR3 RAD23B CAPZB GTF2E2 STK25 PHB1 RPL39 BUD23 WDR1 RPS4X PSMG1 ATP6V1G1
TATDN2 TNIP1 MKRN2 CLTA RPL27A WDR82 ESD RBM23 RPS12 TSPAN3 RPS7 MELK DAZAP1 CD320 GGNBP2 CTSW EIF4E SNX6 ARPC5L RPS2 RPS11 EXOSC8 SNRPE RPS10 TRIP12
AKIRIN1 RBM42 ANP32B CCNA2 SRSF9 SNRPG CSTF3 ARPC1B ECHS1 EEF1A1 NELFB PPIA SLK TBP ERP29 SNRPD2 UBL5 TMEM11 ZDHHC24 UBC UROS DDIT4 PIK3R4 UBE2C RPL41
MRPL3 GGH SDHC SEC13 COMMD3-BMI1 PCCB SDHAF1 COMMD1 IARS2 RPL23A STXBP2 PHF11 CNOT7 RPS18 PPP3CC CAB39 PTER TOP2B GFUS RPL7 SULT2B1 POLR3D INPP4B HSPA4L ACTR10
VPS4A RPS23 PPIC SLC27A2 NDUFB11 CCT7 CRYL1 ERH TRAPPC4 BLMH RAI1 ATP5MC3 NFIL3 NME4 MCUR1 SOAT1 TDRD7 RPL7A RLIG1 ARL6IP1 CD164 FXYD5 ATP6V0E1 ASCC3 CIAPIN1
INTS3 COXFA4 RPL37 ELOVL1 CIRBP ATP13A2 GADD45GIP1 KDM1A SERPINB1 IARS1 ARGLU1 CKAP5 CLOCK RPS25 RPS16 PPP1R8 PFKP ALG5 POLR1A ANXA3 MSL2 TSPYL1 CLPP CASC3 NUP43
PGRMC1 NAP1L4 TPT1 RPA3 ATP5PD YARS1 ORMDL2 MAP3K6 ARHGAP10 RPL18A PNKP HNRNPM BECN1 CHMP7 RPL22 TUBB6 MRPL33 CCND3 ARFIP2 ANKRD27 SLC35D2 RPS17 LDLRAP1 UBE2NL PPP2R1A
POLR3K NNT DNAJC9 UQCRQ PRDX5 COMMD8 COQ2 LSM4 LYPLA1 HMGCS1 BZW1 FBXO7 USP1 ENDOG SF3B5 MRPS35 MED21 SRSF3 HNRNPH2 NUCKS1 WTAP LSM7 PRNP ACTR6 ILK
KRT10 RFC2 PPP2R2A RPL8 RPL4 TMEM33 NDUFB1 FXR2 RBM39 IST1 ATOX1 MNAT1 SRPX KRR1 TRIP10 CST3 STAP2 ATP5MF ZNF593 SNUPN KIF14 MUL1 FIP1L1 PTGDS BAG3
CSK YTHDC1 CHCHD3 H2AZ1 HACD1 CKAP2 GRPEL1 INTS13 MALT1 NUP54 XPO1 LYRM4 RBM4 MZT2B HADHB STMN1 UBP1 SEC16A RPN2 ARL10 GNPDA1 UQCRH LPGAT1 PSMA3 JTB
CHCHD2 MLLT11 YRDC ADO OXSM MLEC IL13RA2 APH1A COX17 CKS2 AURKA PSMB5 NIP7 CSE1L TIMP1 TMCO1 TRMT5 RAB11A GYS1 ACTN4 CNOT9 LDHD GMFB FRG1 ADRB2
CHEK2 PTGES COASY CHST11 NDUFB2 PRPF39 LGALS3BP S100A9 XPO6 COA3 RPL17-C18orf32 RCN1 NME1 RPLP2 RPS6 RPS24 HDDC2 RASSF1 TDG ZMPSTE24 HSD17B12 SPRR2B TRA2B TAF15 MARCHF7
EIF3B TIPIN ACOT9 LAGE3 TMEM258 SRP72 PITRM1 SNAPC1 NCOA4 ODAM MICALL1 MAGED1 MED4 GOLGA3 ARFGAP2 NOL11 PRELID3B COX8A DCPS COX6A1 PDZD8 NOL8 RPL19 S100A3 RSL24D1
NRDC EXOC1 INTS12 UGCG SLC22A5 TUBB4B PARP4 ASL RNF4 TSPO LIPG TOMM6 CDK4 GLB1 GIPC1 SLC30A9 NDUFS2 COPS4 ARMCX6 TRIAP1 COX7A2 ZNF761 POLDIP2 NPM3 MYL12B
ADH5 ARF5 ETNK1 URM1 ANP32E CDK8 SET TMSB10 CAPRIN2 ERAL1 LAMTOR5 TARS1 TNFAIP3 TCEAL4 ICAM3 ATP5MG ATMIN ACY1 PSMB4 HMGB1 EPRS1 SMYD2 PLAC8 MYDGF HNRNPK
KRT7 PTOV1 HNRNPR MVP SNRPB GAPDH SPG21 POLR2L ECD RLF WDR12 ATG9A SAP18 SREK1 SELENOW TMEM165 PABPC1 CRY1 P4HA2 TSPAN6 ZDHHC18 GLOD4 COCH RAP1GDS1 UBE2M
HAX1 EAPP HINT1 CMPK1 PSMB7 AGMAT SKP1 EGLN2 HEATR3 LBR CD99 SAV1 SESN1 P3H4 CNPY2 RPS26 REEP5 LRRC59 CNIH1 PYROXD1 TXNDC9 PPP1CB LSM3 MYC HSDL2
TSNAX EEF2 PRAF2 INTS6 NOLC1 YWHAB IDI1 MXRA7 RAB11FIP5 MEMO1 PRMT5 GMDS REST MLC1 CDK2AP1 PGM1 POLR2F LGALS1 TARBP1 MTMR6 SELENOF CCT6A SLC35B1 CTSG PCBP4
EIF4H GNAI2 ANXA5 EIF3K TOR1AIP1 DHX15 NME2 USP14 KMT5B UBA2 SSBP1 RBM14-RBM4 PHB2 TOR1AIP2 YWHAQ PLCB3 ZNHIT3 COX6C RPL14 EIF3I COLGALT1 PPCS NUP205 NUP58 CASP7
CH25H SIX1 MGST3 ALDH18A1 HAUS4 ZWILCH PSPC1 EMC6 IDE MDH1 HNRNPDL MORF4L1 JMJD6 MYCBP ZNF410 TUBA1C NT5C PTP4A2 ETFB COX7C COL4A2 SNRPA1 SNX11 PGAM4 PTPN12
PPP6C MRPS31 TIGAR PPARG TUBA1B TMEM87A KEAP1 RETSAT KCNK1 USO1 STK26 TSLIG3A DIABLO MSRB1 PROCR RBM3 GOLPH3 HERC6 STAT3 SMG5 ARPC1A GNG10 ATRAID MCTS1 BMS1
CNN2 ATP5PF CHMP2A SLC25A3 PRKAG1 KBTBD11 NMI PRPF4 CTDNEP1 GNB1 UBE2D3 SNX3 TMEM185B USP8 ATP5MC1 KLC1 BMAL2 RTCB CPNE3 USP48 PARP1 PPID MRPS30 PLAGL1 FKBP14
NCOA6 SEMA4D GMPPA CUEDC2 DVL1 CHUK GNA11 GYG1 PPIH DMTN STRN4 CHMP4B CD59 ALG6 TNPO1 MAK16 GTF3A CENPN SPATA20 HOXC6 RFK SIAH2 SNRNP25 ANXA6 NOAZFP
ERGIC2 GALNT15 ELOVL6 BTBD1 RYR1 IFITM3 S100A4 SEC23A STAMBP HRAS PSMB6 SIGIRR MAP4K4 DCTN3 ACIN1 TIMM23 IPO5 PRSS2 TCP1 NPLOC4 TOM1L1 SRFBP1 KDELR2 CDC123 MED24
PCMT1 HADHA RPP30 ELF2 AIMP2 SUCLG2 ITCH TSC22D1 CMTM6 DDX54 LARP4 WAPL SATB1 EFHD2 MRPL12 DDOST RDH11 NDC1 PEF1 SEC61G SNX17 FAM50A R3HCC1 AP5M1 PSMD10
BCL11B PEPD HARS1 PUM2 RPL29 KIFBP PSMA4 TOP2A ETFA ATP5F1D HSPA5 THOC7 PYCR1 NXT2 SDR39U1 TPX2 RNPEP GAPVD1 BUD31 TUFM TMOD3 TNFRSF1A CCDC59 BNIP2 LAMTOR2
SUCLA2 TECR HLA-A CEBPZ B4GAT1 RXYLT1 UAP1 PLOD3 CMC2 CCL21 HSPB1 AKAP11 SLC25A2 NDUFB3 STOM TOP1 RALY OSBPL8 SOX15 ZNF783 PSMD3 ZNF207 DMAC2 UTP20 BCAS3
UBA6 TLK2 KHDC4 ASAH1 SFXN1 UTP3 PTPN20 TTK TRIM16 SPTLC1 ISCA1 MAPK6 ATP6V0C MTG1 CDCA4 MED28 C2CD5 IDH3A VTA1 ELAC2 NOC3L ATAD2B LIMA1 CDC42 MRPS15
GAR1 MMADHC CDCA3 ERO1A SBNO1 ATP1B1 KANSL2 UNC13D RNASEH2A ANKRD10 TBCA ELAVL1 DNAJB14 RANBP6 SEC24C NT5C2 PLP2 TEFM MTCH2 MYO1E CTR9 DBR1 GALNT11 RPP25 TNFRSF10B
FASTKD3 ANKRD17 LOC124908558 KIAA0232 ZFP36 MKNK2 PSMD14 RUVBL1 TIMM8B NAA35 SEC11A UQCRC1 EIF1B EIF4EBP3 SEH1L TNKS2 JMJD7 RABAC1 VIM WDR18 MRPL57 UBE2N NSA2 GTF2H2C TWF2
MRPL17 RNF220 GNG12 ANAPC5 SPPL2A DDX10 SUPT16H CNDP2 MAEA KRT18 TMEM38B PREB STXBP1 SEC61B YME1L1 TGFBI KIF5B NIPSNAP1 SLC41A3 EIF2B5 UBA52 SLC19A2 ECPAS DDX46 RUVBL2

Set: CRCGN016_MCF10A.TP53.M_24H:K05
dibutyltin diacetate 33.6 um perturbation at 24 h in MCF10A.TP53.M (Carcinogenome)
